# PRKCZ knockdown 96h MCF7

Organism: Homo sapiens
Source: Enrichr library L1000 Kinase and GPCR Perturbations
Set type: genes differentially expressed after knockdown, knockout, mutation or overexpression of the named gene
Resource: https://clue.io/

Up-regulated or higher (300):
ABCB9, ACOX3, ACTL7B, ACTN3, ADAM3A, ADAMTS8, ADCY10, ADGRG1, ADRA1A, ADRA1D, AFF3, AGBL3, ANKS1B, AP4E1, APPL1, ARSB, ASB1, ASIP, ATF2, ATF7, ATP8B3, BPESC1, BRAP, BRDT, BTF3P11,
BTN2A3P, C22orf31, CACNA1C, CACNA1G, CAPN11, CARF, CCAR2, CCDC144A, CCDC70, CCN4, CDC40, CELA2A, CELA3A, CELA3B, CEP164, CHRNB4, CHRND, CLN8, CLPS, CLTCL1, CNOT2, CPA1, CPLX2, CRYBA2, CT62,
CTAGE11P, CYP2A7P1, DCC, DDX4, DGCR8, DMPK, DMWD, DNM2, DRD3, DTNB, DUX4L8, DYM, EEA1, EIF1, EIF1B, ELOA, EMID1, ENOX2, ENTREP2, EPB41L5, ESS2, EVC, FAM204A, FBXO24, FBXW10B,
FEM1B, FGF8, FKRP, FLJ13224, FLJ21369, FNDC11, FNDC8, FOXB1, FOXD3, FOXL1, FSCN2, GBX1, GCC1, GCM2, GDNF, GH2, GLB1L, GLRA1, GLRA3, GOLGA1, GPR135, GSG1, GSTK1, H2AC15, H3-4,
HCRT, HCRTR1, HIC1, HLA-DRB4, HOXA6, HOXD12, HP1BP3, HRH4, HSF2, IAPP, IBTK, IGHV5-78, IL21R, IMPACT, IMPG1, INSL6, IREB2, IRGC, IST1, ITGB1, KCMF1, KCNH6, KCNK13, KEAP1, KIAA0087,
KIF25-AS1, KISS1, KLHL18, KLK15, KLRA1P, KNL1, KPNA6, KRT12, KRT37, KRT75, KRT85, KRTAP1-3, KRTAP4-7, LAP3, LATS1, LBX1, LDHAL6B, LHPP, LINC00588, LINC00837, LLPH, LOC100130741, LOC100131298, LOC1720, LPA,
LPAL2, LPAR4, LRIT1, LRTM1, MAGEB3, MAPK4, MBL1P, MCF2L2, MECP2, MECR, MED14, MED16, MIF, MORC1, MRPS18C, MTNR1B, MTSS2, MTUS2, MUSK, MVB12B, NACA2, NCOR2, NDUFAF7, NEUROG3, NFKBIB,
NIN, NPVF, NR2E3, NXPH4, OCM2, OGFOD2, OMP, OPA3, OR1G1, OR2B2, OSBPL7, OTUD7B, PAIP1, PAPOLB, PAQR5, PAX3, PBOV1, PCDHB17P, PCNX2, PCYT1B, PDE12, PDIA2, PDPK1, PFKFB4, PGK2,
PIK3C2G, PIWIL1, PKD2L2, PKDREJ, PLEKHM1, PLSCR2, PMCHL1, PNLIPRP2, POU3F3, POU4F3, PPARA, PPEF2, PPIAL4A, PPP1CC, PPY, PRKN, PRM2, PRPS1L1, QTGAL, R3HCC1L, RAB40A, RAB4B, RAB7A, RAB9BP1, RAD21L1,
RAPSN, RBMXL2, RNF185, RNF6, RNPS1, ROR1, RPL12, RPL13A, RPL35, RPS2P45, RPS6, SAA3P, SARDH, SART3, SBNO1, SDC1, SH3PXD2A, SLC25A31, SLC38A7, SLC3A2, SLC4A10, SLC4A5, SLC6A6, SLC7A11, SMG7-AS1,
SOCS1, SOX1, SPATA1, SQSTM1, SRC, SSUH2, ST8SIA3, STEEP1, STIM1, SYCP1, TAS2R10, TAS2R7, TBC1D22A, TEF, TEX14, TEX28, THAP9, TLL1, TLL2, TM9SF3, TP53I11, TREH, TRIP4, TRPC3, TSBP1,
TXNRD1, UBE3B, UBQLN3, UBXN2B, USP53, UTS2, VDAC1, VHL, VWA8, XKR8, YARS1, ZBTB33, ZBTB6, ZFP37, ZFP64, ZKSCAN8, ZNF355P, ZNF549, ZNF556, ZNF674, ZNF749, ZNF780B, ZNF80, ZNF81, ZPR1P1

Down-regulated or lower (300):
ACVR1B, ADAM20, ADAM5, ADRA2B, AFF2, AKAP6, AKIRIN2-AS1, AMELY, AOC2, AOC4P, AP4M1, AP4S1, APOL5, ARHGEF17, ARL3, ARMC6, ARMC7, ARMCX4, ATAD5, ATG10, ATP5F1E, ATXN8OS, B2M, B3GNT4, B4GALT7,
BAD, BAZ1B, BCL2, BMP3, BPNT1, BRME1, BUB1, BZW2, C13ORF41, C14ORF56, C1orf35, C22orf46P, C2CD5, CALU, CASP2, CBL, CCDC15, CCDC33, CCKAR, CD300C, CFAP43, CGREF1, CHMP4A, CHRNA2, CHRNA6,
CHRNE, CINP, CNGB1, CNGB3, CNPY4, COG2, COL19A1, CPLANE1, CRHR1, CZIB, DCAF15, DCLK2, DENND6B, DHFR, DMC1, DNAH9, DND1, DOCK5, DPF1, DSCC1, DUS1L, E2F2, EBNA1BP2, ELP1, EMILIN2,
EMX1, EPHA1, EPN1, ERBB4, ERC2-IT1, ERN2, EXD3, FAM153A, FANCA, FBXO40, FIS1, FLJ20712, FRMD8, GABRA4, GDAP1L1, GGTLC2, GOLGA8G, GPR85, GSN-AS1, GUCA1B, HAUS5, HGC6.3, HIGD2A, HIRIP3, HNF1A,
HPCAL4, HPSE2, HRAS, HROB, HTATSF1, HTR1E, HTR3B, HUNK, HYDIN, IFNA10, IFNA16, IFNA17, IFNA2, IFNA21, IFNA4, IFNA7, IFNB1, IFNW1, IK, IKZF1, IL12A, IMPG2, INCENP, INF2, IQCK,
IQSEC2, ITGB1BP1, ITGB3, KCNAB3, KCNJ5, KCNQ3, KIF24, KIR2DL4, KIR2DL5A, KLF17P1, KLHL28, KLK13, KRT8, KRT84, LAMA1, LARP7, LILRA5, LMAN1L, LOC100130331, LOC257152, LOC282997, LOC284244, LOC729164, LOC730227, MAK,
MAP2K2, MASP1, MBOAT7, MCM3AP, MELTF, MEPE, MPL, MRC2, MRPL20, MRPL57, MTHFS, MTMR10, MTMR8, MTNR1A, MYBPC3, MYCBP, MYCT1, MYLK3, MYO3A, MYOZ3, MZT2B, NCAPH2, NDUFA13, NEU2, NLRP3,
NOCT, NOS1, NOX3, NPFFR1, NSUN7, NUDT7, NUP205, NYX, OPN1SW, OR12D2, OR1A2, OR1E1, OR2F1, OR3A1, OR5I1, OR7C2, OR7E24, PBX2, PCDHGA10, PDGFB, PDZD7, PFDN6, PHAF1, PHLDB1, PIGO,
PLAAT2, POLG, POLQ, PPIA, PRAMEF11, PRDM9, PREX2, PRKAA2, PROP1, PSPN, RAB8A, RAD51D, RBP3, RBX1, RECQL4, RFPL2, RFPL3, RFX3, RGS6, RGSL1, RHAG, RIBC2, RIOX1, RNASEH2B, RPA2,
RPL18, RPL28, RPS8, RPUSD2, RRH, RTEL1, SAP18, SAP30BP, SCAF8, SCIN, SCUBE3, SEC14L4, SENP3, SERPINB13, SH2D3A, SIRPB1, SIRT5, SLC25A12, SLC28A1, SLC28A2, SLC34A1, SLC35A1, SLC5A4, SLIT3, SLITRK2,
SMOX, SPAM1, SPDEF, SRCAP, TACR2, TACSTD2, TADA2A, TBC1D29P, TBX6, TCF3, TCP10L, TCP10L3, TCTN1, TEX13B, TFDP3, TFPT, TIMELESS, TLX1, TMCO1, TMEM151B, TNPO2, TRAIP, TRIM10, TSNAXIP1, TSPY1,
TYW1, UBA52, UBE3A, VENTX, WDHD1, WDR4, WDR55, WDR76, WRNIP1, WT1-AS, XIST, XRCC3, YY1, ZC3H7B, ZKSCAN3, ZNF107, ZNF132, ZNF235, ZNF257, ZNF286A, ZNF460, ZNF613, ZNF629, ZNF7, ZNF839
